CPC006 HCT116 6H-BRD-K43620258-80.0
Homo sapiens, Enrichr library LINCS L1000 Chem Pert

Set type: genes differentially expressed after treatment with a drug or compound
Resource: https://clue.io/

Up-regulated or higher (121):
AAGAB, ABCA1, ACSBG1, ADAMTS8, ADCYAP1, ADGRG1, ADH5, ADRA1A, AK2, AKAP13, ALG8, APEH, APOBEC3A, APOBEC3B, APOE, ARHGEF10, ARID5B, ASAP2, ASMTL, ASRGL1, ATOSB, ATP2B1, ATP2B3, BAHCC1, BATF,
BHLHE40, C11orf71, C5, CA14, CACNG4, CACNG5, CALM1, CAPZA2, CARMIL1, CASQ1, CCDC59, CCL25, CCND2, CDHR1, CDK17, CEP104, CEP72, CFH, CLDN7, CLN5, CSNK2A1, CTBP2, CYP1A2, DCAF10, DNAI2,
DPM2, DTL, DTNA, EDA, EHD2, EI24, EIF4E, EPS8, ERLIN1, ESR1, FAIM, FAM149B1, FAM234B, FBXL12, FGA, FOXC2, GABRB3, GAPDH, GJB3, GULP1, HAVCR1, HCFC2, HEBP1, HLF, HLTF,
HNRNPA3, HOMER2, HSD17B11, HUS1, IGF1R, IL16, IL22RA1, INF2, ING1, ITGA7, JUN, KIF5C, KIRREL1, MAP3K7, MNAT1, NABP1, NPBWR2, NPHP4, NPRL3, OXSR1, PAX4, PLCE1, PMP22, PRCP, PRPF18,
PTK2B, RAD50, SHTN1, SIGLEC8, SOS2, SPICE1, SYK, TAF1A, TBC1D1, TCERG1, UBE2C, UBQLN2, UCP3, UNC93B1, UTP14A, WSB1, ZNF512B, ZWILCH, ZWINT, ZXDB, ZXDC

Down-regulated or lower (67):
ACTL7A ADCY1 AGRN ANK2 APLNR ARL3 ATF4 B4GALT1 BABAM2 BACE2 BHMT2 BLCAP CASP3 CCND3 CDK4 CENPC CHST3 CNOT4 CORO1A CRISP3 CRK CTNNA1 DAXX DDX27 DEGS1
DHRS2 DLG1 EED EGFR EID1 EML3 EPHB1 EVA1B FAT1 FBXL6 FMO2 GDPD5 GFI1B H2AC11 HADHA HAP1 HCG4B HELZ IGFBP1 INPP1 KDSR KIF14 KLHL21 LAMA3 LINC01565
LSR MAPKAPK2 NGRN NPEPL1 NTRK2 OXCT1 PHGDH PIN1 PSME2 RECK RFX5 RPL39L SHC1 STAT5B TFDP1 TIMM17B TNFRSF21
